Organism: Homo sapiens
Source: Harmonizome dataset CMAP Signatures of Differentially Expressed Genes for Small Molecules
Set type: small molecule perturbation
Association: gene-small molecule associations by differential expression of gene following small molecule perturbation
Measurement: gene expression by microarray

Increased expression (99):
- ACSBG2 (acyl-CoA synthetase bubblegum family member 2)
- ARHGAP1 (Rho GTPase activating protein 1)
- ATXN7L1 (ataxin 7 like 1)
- BEST1 (bestrophin 1)
- BIRC3 (baculoviral IAP repeat containing 3)
- BRF1 (BRF1 general transcription factor IIIB subunit)
- C7 (complement C7)
- CACNA1D (calcium voltage-gated channel subunit alpha1 D)
- CCL13 (C-C motif chemokine ligand 13)
- CCL5 (C-C motif chemokine ligand 5)
- CDH2 (cadherin 2)
- CHRM4 (cholinergic receptor muscarinic 4)
- CHST3 (carbohydrate sulfotransferase 3)
- CLDN18 (claudin 18)
- CMAHP (cytidine monophospho-N-acetylneuraminic acid hydroxylase, pseudogene)
- COL3A1 (collagen type III alpha 1 chain)
- CTIF (cap binding complex dependent translation initiation factor)
- CYP2C9 (cytochrome P450 family 2 subfamily C member 9)
- DAB2 (DAB adaptor protein 2)
- DCT (dopachrome tautomerase)
- DDX28 (DEAD-box helicase 28)
- DHRS9 (dehydrogenase/reductase 9)
- DNAJC16 (DnaJ heat shock protein family (Hsp40) member C16)
- DNASE2B (deoxyribonuclease 2 beta)
- DYRK1A (dual specificity tyrosine phosphorylation regulated kinase 1A)
- EGFR (epidermal growth factor receptor)
- ELOVL2 (ELOVL fatty acid elongase 2)
- EPB41L4B (erythrocyte membrane protein band 4.1 like 4B)
- EPM2A (EPM2A glucan phosphatase, laforin)
- FHL1 (four and a half LIM domains 1)
- FLOT1 (flotillin 1)
- FLRT2 (fibronectin leucine rich transmembrane protein 2)
- FOXE1 (forkhead box E1)
- FRS3 (fibroblast growth factor receptor substrate 3)
- GALR3 (galanin receptor 3)
- GJA4 (gap junction protein alpha 4)
- GJA8 (gap junction protein alpha 8)
- GLRA3 (glycine receptor alpha 3)
- GVINP1 (GTPase, very large interferon inducible pseudogene 1)
- GYG2 (glycogenin 2)
- HAB1
- HECW1 (HECT, C2 and WW domain containing E3 ubiquitin protein ligase 1)
- HOXB3 (homeobox B3)
- ICA1 (islet cell autoantigen 1)
- IFNA16 (interferon alpha 16)
- INA (internexin neuronal intermediate filament protein alpha)
- KHDRBS3 (KH RNA binding domain containing, signal transduction associated 3)
- KIR3DX1 (killer cell immunoglobulin like receptor, three Ig domains X1 (pseudogene))
- KRIT1 (KRIT1 ankyrin repeat containing)
- LTC4S (leukotriene C4 synthase)
- MAFF (MAF bZIP transcription factor F)
- MAS1 (MAS1 proto-oncogene, G protein-coupled receptor)
- MAU2 (MAU2 sister chromatid cohesion factor)
- MGAT3 (beta-1,4-mannosyl-glycoprotein 4-beta-N-acetylglucosaminyltransferase)
- MPP3 (MAGUK p55 scaffold protein 3)
- MPPE1 (metallophosphoesterase 1)
- MYBPC3 (myosin binding protein C3)
- MYH2 (myosin heavy chain 2)
- NOD1 (nucleotide binding oligomerization domain containing 1)
- NOX5 (NADPH oxidase 5)
- NRF1 (nuclear respiratory factor 1)
- OR1G1 (olfactory receptor family 1 subfamily G member 1)
- OTOR (otoraplin)
- PAPPA (pappalysin 1)
- PAPPA2 (pappalysin 2)
- PMS2P3 (PMS1 homolog 2, mismatch repair system component pseudogene 3)
- PRG4 (proteoglycan 4)
- PRKACA (protein kinase cAMP-activated catalytic subunit alpha)
- PRL (prolactin)
- PSG3 (pregnancy specific beta-1-glycoprotein 3)
- PTGER3 (prostaglandin E receptor 3)
- PVR (PVR cell adhesion molecule)
- RAB40C (RAB40C, member RAS oncogene family)
- RAPGEF5 (Rap guanine nucleotide exchange factor 5)
- RND1 (Rho family GTPase 1)
- RRBP1 (ribosome binding protein 1)
- RRH (retinal pigment epithelium-derived rhodopsin homolog)
- SH3GL3 (SH3 domain containing GRB2 like 3, endophilin A3)
- SKP2 (S-phase kinase associated protein 2)
- SLC11A1 (solute carrier family 11 member 1)
- SLC13A2 (solute carrier family 13 member 2)
- SLC14A2 (solute carrier family 14 member 2)
- SLC16A5 (solute carrier family 16 member 5)
- SLC3A1 (solute carrier family 3 member 1)
- SLC6A6 (solute carrier family 6 member 6)
- SRPK2 (SRSF protein kinase 2)
- STAT2 (signal transducer and activator of transcription 2)
- SULT4A1 (sulfotransferase family 4A member 1)
- SYN2 (synapsin II)
- TCN1 (transcobalamin 1)
- TEX14 (testis expressed 14, intercellular bridge forming factor)
- TMC6 (transmembrane channel like 6)
- TP63 (tumor protein p63)
- TULP1 (TUB like protein 1)
- URB1 (URB1 ribosome biogenesis factor)
- VCAN (versican)
- WDR62 (WD repeat domain 62)
- XYLB (xylulokinase)
- ZFP64 (ZFP64 zinc finger protein)

Decreased expression (96):
- ABCB8 (ATP binding cassette subfamily B member 8)
- APLP1 (amyloid beta precursor like protein 1)
- ARHGAP4 (Rho GTPase activating protein 4)
- ARHGAP45 (Rho GTPase activating protein 45)
- BTBD8 (BTB domain containing 8)
- C8ORF60
- CBX7 (chromobox 7)
- CD53 (CD53 molecule)
- CGA (glycoprotein hormones, alpha polypeptide)
- CHST8 (carbohydrate sulfotransferase 8)
- CLSTN2 (calsyntenin 2)
- COPZ2 (coat protein complex I subunit zeta 2)
- CPNE7 (copine 7)
- CRY2 (cryptochrome circadian regulator 2)
- CSTA (cystatin A)
- CYP2R1 (cytochrome P450 family 2 subfamily R member 1)
- DAPP1 (dual adaptor of phosphotyrosine and 3-phosphoinositides 1)
- DFFB (DNA fragmentation factor subunit beta)
- DNMT3A (DNA methyltransferase 3 alpha)
- DOK5 (docking protein 5)
- EPPK1 (epiplakin 1)
- ERCC4 (ERCC excision repair 4, endonuclease catalytic subunit)
- ERN2 (endoplasmic reticulum to nucleus signaling 2)
- FBXO2 (F-box protein 2)
- FBXW12 (F-box and WD repeat domain containing 12)
- GABRR2 (gamma-aminobutyric acid type A receptor subunit rho2)
- GFI1 (growth factor independent 1 transcriptional repressor)
- GINS4 (GINS complex subunit 4)
- GNG13 (G protein subunit gamma 13)
- GNG7 (G protein subunit gamma 7)
- GPR143 (G protein-coupled receptor 143)
- GUSBP3 (GUSB pseudogene 3)
- H1-3 (H1.3 linker histone, cluster member)
- HCAR3 (hydroxycarboxylic acid receptor 3)
- HDAC7 (histone deacetylase 7)
- HOXA4 (homeobox A4)
- HOXC10 (homeobox C10)
- IFNA17 (interferon alpha 17)
- IL18 (interleukin 18)
- IQSEC2 (IQ motif and Sec7 domain ArfGEF 2)
- KCNIP1 (potassium voltage-gated channel interacting protein 1)
- KCNN4 (potassium calcium-activated channel subfamily N member 4)
- KDM8 (lysine demethylase 8 (putative))
- KLHL25 (kelch like family member 25)
- LHX6 (LIM homeobox 6)
- LIF (LIF interleukin 6 family cytokine)
- LIME1 (Lck interacting transmembrane adaptor 1)
- MAPK10 (mitogen-activated protein kinase 10)
- MAST3 (microtubule associated serine/threonine kinase 3)
- MICAL1 (microtubule associated monooxygenase, calponin and LIM domain containing 1)
- MMP15 (matrix metallopeptidase 15)
- MMP17 (matrix metallopeptidase 17)
- MTA2 (metastasis associated 1 family member 2)
- MYOZ3 (myozenin 3)
- NME5 (NME/NM23 family member 5)
- NPTX2 (neuronal pentraxin 2)
- NPY4R (neuropeptide Y receptor Y4)
- NYNRIN (NYN domain and retroviral integrase containing)
- OPA3 (outer mitochondrial membrane lipid metabolism regulator OPA3)
- PDE6B (phosphodiesterase 6B)
- PLA2G4C (phospholipase A2 group IVC)
- PLCD1 (phospholipase C delta 1)
- PTGER2 (prostaglandin E receptor 2)
- RAB3D (RAB3D, member RAS oncogene family)
- RCAN3 (regulator of calcineurin 3)
- RNF125 (ring finger protein 125)
- RPAP2 (RNA polymerase II associated protein 2)
- RPH3A (rabphilin 3A)
- RPL13P5 (ribosomal protein L13 pseudogene 5)
- SLC12A6 (solute carrier family 12 member 6)
- SLC2A6 (solute carrier family 2 member 6)
- SLC43A1 (solute carrier family 43 member 1)
- SLC52A1 (solute carrier family 52 member 1)
- SLC67A1-AS (SLC67A1 antisense RNA)
- SLC7A7 (solute carrier family 7 member 7)
- SLC8B1 (solute carrier family 8 member B1)
- SLIT2 (slit guidance ligand 2)
- SND1-IT1 (SND1 intronic transcript 1)
- SSTR4 (somatostatin receptor 4)
- STAG3L1 (STAG3 cohesin complex component like 1 (pseudogene))
- STEAP4 (STEAP4 metalloreductase)
- SUPT5H (SPT5 homolog, DSIF elongation factor subunit)
- TARP (TCR gamma alternate reading frame protein)
- TBKBP1 (TBK1 binding protein 1)
- TEP1 (telomerase associated protein 1)
- TLR2 (toll like receptor 2)
- TRAIP (TRAF interacting protein)
- TUBA4B (tubulin alpha 4b)
- UBQLN4 (ubiquilin 4)
- UNC119 (unc-119 lipid binding chaperone)
- VIPR1 (vasoactive intestinal peptide receptor 1)
- WDR76 (WD repeat domain 76)
- ZNF428 (zinc finger protein 428)
- ZNF652 (zinc finger protein 652)
- ZNF721 (zinc finger protein 721)
- ZSCAN2 (zinc finger and SCAN domain containing 2)

Gene list: nefopam-3627
